Organism: Homo sapiens
Source: Harmonizome dataset Tahoe Therapeutics Tahoe 100M Perturbation Atlas
Set type: drug perturbation
Association: gene-drug perturbation associations by differential expression of gene following drug perturbation
Measurement: gene expression by RNA-seq

Increased expression (100):
NDRG1, GBE1, HSP90AA1, P4HA1, ITGA2, SLC2A3, HSPA8, EEF1A1, INTS6, ENO1, SPTAN1, EIF4G2, LRRC23, SERPINB1, BNIP3L, EEF2, CRIM1, ASPH, DSG2, GPC5, DNAJA1, TXNIP, RPS18, TPT1, FAM107B,
CEMIP2, ZSWIM6, TGFB1, RPL3, NPM1, RPS2, ERRFI1, PLOD2, PFKFB3, BACE2, TLN1, EIF4G1, BRD2, AEBP2, CDCP1, ATP1A4, PIK3R3, EGFR, ARRDC3, RIPK1, PPP1R15A, RUNX1, DSPP, RPL7, LDHA,
HIVEP2, HSPH1, ERO1A, SLC9A1, AHNAK, CLU, KTN1, TRIM72, EFNB2, CTBP2, SFTPA2, ZNF395, ITGA3, VEGFA, RCC1, CNBP, ERO1B, EIF4A2, SEPTIN9, MRPS6, PPP1R13B, KRT18, SEMA4A, WWC1, ERN1,
ABHD5, TAC4, SLC5A3, DNAJB1, SPTBN1, ADM, NETO2, RPS3, TANC2, AKAP12, KLHL29, TPM3, CALM1, RPL21, CD55, CMYA5, ITGA6, CTTN, GCH1, TXNDC16, SVIL, PLEC, MACF1, NDUFAF6, STPG4

Decreased expression (100):
TXNRD1, DSCAM, RAD51B, HSPA5, FAT1, SEC31A, PTMA, PRELID2, MED13L, PNISR, JMJD1C, CTNND1, VCL, APBB2, GOLGA4, MBD5, OGA, ARF4, RBM39, NF1, ZFAND3, HNRNPA2B1, TNKS, UBE2D3, BIRC6,
TNFRSF10B, KIAA1217, MON2, DIAPH3, SCD, TM9SF3, PAN3, TMEM41B, IARS1, MKI67, RBM25, TPM4, STRN3, OLA1, TPR, TENM3, TAS2R14, ZNF292, ANKHD1, DDX17, ANKRD12, NFAT5, KHDRBS1, ANK3, ANKRD17,
HNRNPH1, THOC2, CNOT2, ARL5B, HNRNPD, RBM26, SLC7A11, UBE2E2, UBE2K, KRT8, WSB1, KDM4C, RAD21, VMP1, ROCK1, CD2AP, PIK3C2A, TMTC2, DLG1, ZNF654, SETD5, FNDC3B, SMC4, SBF2, METTL15,
UBR5, KPNB1, FAF1, CELF1, GARS1, RPLP1, RPL35A, GFPT1, WDPCP, TMEM87A, SPIDR, RB1CC1, ACTN4, CSNK1A1, SREK1, EPC1, SUCO, NFIA, BRWD1, PTBP2, PRKRIP1, WDR26, AP3B1, MARCHF6, PTEN

Set: AZD-8055_HCT15
AZD-8055 perturbation in HCT15 cell line (Tahoe Therapeutics)
